Organism: Mus musculus
Source: Enrichr library RNAseq Automatic GEO Signatures Mouse
Set type: genes differentially expressed between conditions of a GEO RNA-seq study

Up-regulated or higher (250):
Mmd, Impa2, Prkag1, Zdhhc3, Hectd2, Tnfaip8l2, Wdr46, Laptm5, Slc25a5, Tomm7, Ergic1, Ninj1, Ckb, Igf2bp3, Pag1, Acy1, Prpf31, Dusp6, Cdh23, Glrp1, Morc3, Slc39a6, Txnrd1, Evi2a, Selenoh,
Clptm1l, Psme1, Alox5, Sack1f, Ncln, Ehd4, Bin3, Cluh, Bri3bp, Rps4l, Hsd17b12, Slc48a1, Dennd3, Psma7, Coro2a, Acot1, Flna, Itgb2, Mrto4, Hspa5, Slc4a1, Anxa11, Edem1, Cpeb2, Septin6,
Myh9, Selenos, Chrac1, Tpcn1, Pomp, GM20425, Arf1, Cd101, Tpm3, Csf2rb, Mapk3, Nagpa, Yrdc, Park7, Gusb, Fbxo40, Arl8b, Slc35a4, Chmp4b, Tmsb4x, Ttc7, Ubl3, Hint1, Btk, Zdhhc13,
Myl6, Elmo2, Fkbp5, P4hb, Llph, Ripor2, Bid, Ccnd2, Mgll, 2900026A02Rik, Tubb2a, Fuca2, Cd180, Cd68, Amd-ps3, Ints15, Tigar, Gpx3, Naa12, Chpf2, Parvg, Slc25a17, G6pdx, Camk2a, Siglece,
Ublcp1, Dnajb11, Dtx4, Taldo1, Tnf, Chst12, Slc45a4, Rassf5, Dpp9, Dock11, Ckap4, Anxa3, Pilra, Slc29a3, Rbfa, Ncf2, Adss1, Ptger3, Ighm, Fam81a, Panx1, Eif4a1, Cyrib, Cd80, Actr3,
Cap1, Dnajb13, Piwil2, Cnn2, Denr, St3gal6, Fut4, Nucleolin, Pax8, Arl6ip5, Cytip, Qng1, Bin2, B4galnt1, Scamp4, Tpd52, Gsg1, Htatip2, Ctsz, Sec61b, Abcb8, Chst14, Rab5if, Lrrfip1, Pycard,
Rasal3, Tatdn2, Atp5if1, Filip1l, Slc25a38, Atp13a3, Slco2b1, Vps13c, Lhfpl2, Hba-x, Polr2l, Bank1, Esm1, Slc16a10, Plekho1, Mapkapk2, Phgdh, Rhbdf2, Megf9, Phf5a, Nedd9, Arhgdia, Rflnb, Slc25a25, Dse,
Erp29, Dusp5, Csk, Hpse, Rapgef1, Notch1, Gpx8, Trmt6, Arpc2, Ccrl2, Mia2, Pgd, Slc35h1, Il1rl2, Slc25a12, Card9, Tubb6, Nek6, Gm10053, Septin9, Abcc1, Gm10221, Elmo1, Fam234b, St3gal5,
Myo18b, Parl, Csf1r, Rapgef6, Sh2b3, Sh3bgrl3, Zdhhc5, Trub2, Klk8, Ogfrl1, RP24-545I11.1, Bop1, Pacsin1, Actb, Slc25a13, Rgs3, Prdx1, Hexb, Ddx21, Snx18, Srp14, Tmed2b, GM20390, Alg5, Znf41-ps,
Eif1ad, Camsap2, Lrrc8d, Pnkp, Cirbp, Rbm3, Cfl1, Rpn1, Acsl5, Tbrg4, Selplg, Emb, Gcnt2, Eif5a, Rmnd5b, Lcp1, Mrps26, Irak2, Atp1a1, Hba-a2, Bcat1, Aldh2, Adrb2, Pilrb1, Lsp1

Down-regulated or lower (250):
P2ry1, Pdp2, Lzts1, Tead1, Pcdh7, Fgd1, Thap11, Adora2a, Tamalin, Rere, Samd1, Pear1, Ogt, Amot, Pwwp3b, Mtss2, Shroom4, Tnik, Lyl1, Wnt5a, Rnf141, Thsd1, Dlg5, Etl4, Rnd2,
Slc30a3, Cd38, Ist1, Gab1, Fgf13, Cdc42ep1, Itm2a, Ddit4, Igf1, Zcchc14, Gpc2, Cdt1, Pwwp2b, Adgrg1, Hoxb2, Extl3, Dvl2, Mtf2, Dlg2, Ophn1, Fbxo44, Irs2, Ralgps2, Atp11a, Pbx1,
Csgalnact1, Khnyn, Slc18a2, Ankrd10, Efna2, Map4k2, Trp53inp1, Adam19, Celsr2, Ppp1r13b, GM10040, Klhl26, Sf3b3, Meis3, Bmp2, Dok4, Rcbtb1, Src, Mpp2, Nynrin, Fnbp1l, BC068281, Tal1, Bcorl1, Gm9821,
Has2, Sin3b, Armcx2, Gse1, Rspry1, Mid2, Grin2c, Tmem170, Plpbp, Mphosph8, Jak3, Vamp5, Hoxb3, St3gal2, Efcab14, Zfp467, Yap1, Nhsl3, Pde5a, Zfp334, Zic2, Smad6, Fam193b, Terf2ip, Atg9a,
Gm27027, Wnk4, Nbea, Fgfr3, Tut4, Cbfa2t3, Armcx6, Stard8, Shroom3, She, Homer3, Sh3rf1, Klhl24, Ahdc1, Peak1, Hmcn1, Kank3, Slc22a17, Ncoa4, Gucy1a1, Gm20708, Zcchc24, Ankzf1, Hand2, Purg,
Exoc8, Spaca6, Abhd8, Adamts3, Slc15a2, Capn5, Zfp760, Cyren, Lcorl, Cmtm4, Banp, Zfp866, Rsrp1, Prkar2b, Nek1, Txnip, Flnc, F2r, Myb, Ltbp1, Foxo1, Phf13, Asf1b, Sapcd1, Cfap97,
Magi1, Plagl1, Ca2, Matn1, Tsc1, Zfp36l1, Zfp711, Nol4l, Elmod2, Esam, Smtnl2, Gypc, Slc25a42, Tmem231, Taok2, Hook3, Rab11fip3, Ets1, Zfp354c, Zfp521, Caprin2, Tmem140, Enc1, Mapk8ip3, Hapln1,
Ripor1, Sipa1l1, Zfp111, Pard3, Syne1, Ankrd50, Arglu1, Zmym2, Arhgap23, Pgpep1, Fgfr1, Dock6, Ksr1, Kirrel1, Usp40, Arhgap29, Srgap3, Erg, Rab11fip1, Srgap2, Zfp961, Zfp319, Gins3, Tek, Kdr,
Zfp958, Zfp1006, Ephb4, Arrdc4, Tspan18, Nectin3, Maml2, Mast4, Coq9, Akap5, Nfe2, G2e3, Usp51, Flt3l, Cog8, Sugp2, Slc32a1, Eps8l1, 1700030K09Rik, Tbx3, Niban3, Ccng2, Arhgef12, Adgra2, Vps9d1,
Gpr162, 2310022B05Rik, Dcun1d2, Mpi, Dync1li2, Ctla2a, Cavin1, Pdgfb, Acvr1b, Tmem47, Cdh5, Mid1ip1, Mpl, Lpar6, Zfp395, Tmem109, Il27ra, Pdpr, Hif3a, Cdyl2, Rprd1a, Cog4, Plod2, Nr3c2, Asic2

Gene list: Hmll1 Differentiating Embyroid Bodies GSE129169 1
Study: GSE129169
